GSE131320 IL-1OE 24Hr Hs Islet
Homo sapiens, Enrichr library Diabetes Perturbations GEO 2022

Study: GSE131320
Set type: genes differentially expressed in disease samples or models against controls
Resource: https://appyters.maayanlab.cloud/#/Gene_Expression_T2D_Signatures

Up-regulated or higher (211):
A4GNT ACSM1 ADARB2 ADCY1 ADGRG2 ADGRG4 ADGRG5 ADORA3 AFM AMHR2 ANKRD23 AQP12B AQP8 ARHGEF4 ASPDH ASPN ATP1B2 ATP4A AVPR1B BUB1B-PAK6 C6 CACNG1 CACNG4 CASKIN1 CCDC3
CCDC78 CCL15 CCL26 CCR8 CD5 CDH18 CDHR5 CELF5 CFC1 CFC1B CFD CHAD CKMT2 CLEC10A COL26A1 CPA4 CRH CROCC2 CRYBA2 CRYGD CRYM CUZD1 CYP4X1 DAO DKK4
DMRTC1 DNAI1 EDN3 ENPEP EPHA4 EPHA8 F13A1 FAM151A FAM171A2 FAM20A FGF10 FHL5 FMO1 FRZB FSCN2 FTCD G6PC2 GAMT GAST GLP2R GNG7 GP2 GPBAR1 GPR12 GPR148
GPR149 GSTM1 HCN4 HIGD1B HLA-DQB1 HLA-DRB3 HLA-DRB5 HMGCS2 HSD3B2 HSPB6 HTR2B IAPP IGSF21 IL4 INSRR IQSEC3 ITIH3 JAML KCNF1 KCNK16 KCNQ5 KIF12 KLHDC7A KY LEFTY1
LGI3 MAFA MAFB MAPK15 MEP1B MGP MIOX MMP11 MMP28 MPL MRLN MSANTD1 MUC5AC MYO3B NCBP2L NECAB2 NGB NHERF4 NKX6-3 NPTX2 NSG1 OCA2 OR13A1 OR51E1 OTOGL
OXGR1 P2RX3 P2RY14 PADI1 PADI2 PADI3 PCP2 PDLIM2 PDZD2 PDZK1 PGAM2 PLCE1 PLCH2 PLPPR4 PLPPR5 PNLIPRP2 PODXL2 PON1 POTEJ PPP1R14A PRKCG PRLHR PRR5-ARHGAP8 PRSS50 PSG3
PSG4 PSG5 PSG8 PSG9 PTF1A PTGDR2 PWP2 PYROXD2 RAB3A RAC3 RASGRF1 RBP2 RBPJL REG3G RHBDL1 RIMBP3B RNF224 RP1L1 SARDH SCN4B SCRT1 SEMA5B SERPIND1 SFRP5 SFTA2
SHISA7 SLC13A5 SLC14A1 SLC22A31 SLC25A34 SLC34A3 SLC3A1 SLC6A19 SLIT1 SMIM24 SMLR1 SNTG2 SPHKAP SPINK4 SSTR4 STK32B SYNDIG1L SYT16 SYT8 TBC1D3D TBC1D3H TBC1D3K TDRD12 TH TLE6
TMEFF2 TMEM130 TMEM72 TRIM46 TRIM50 TSSK1B UPB1 VSIG8 WSCD2 ZNF831 ZP1
